Gene set: 9hr cycloheximide (part 2 of 2)
Species: Rattus norvegicus
Database: Enrichr library TG GATES 2020
Set type: genes differentially expressed in rat or human cells and tissues after a compound
Resource: https://toxico.nibiohn.go.jp/english/

Genes, continued:
Mgll, Mgme1, Mgp, Mgst2, Mia3, Mib2, Mical3, Micu2, Mid1ip1, Mideas, Midn, Mier3, Mif4gd, Mims1, Mims2, Mindy1, Mindy3, Mink1, MINUTE, Mios, Miox, Mipep, Mir1199, Mis12, Mitd1,
Mix23, Mkln1, Mknk1, Mknk2, Mkrn2, Mlec, Mlf2, Mlh1, Mlh3, Mllt1, Mllt10, Mllt6, Mlst8, Mlxipl, Mlycd, Mmachc, Mmd, Mmd2, Mmgt1, Mmgt2, Mmp12, Mmp14, Mmp15, Mmp16, Mmp19,
Mmp2, Mmp24, Mmp8, Mmp9, Mmrn2, Mms19, Mmut, Mnat1, Mnd1, MOBQ2, MOBQ4, Mocos, Mocs1, Mocs2, Mogat1, Mogs, Mon1a, Mon1b, Morc2, Morc3, Morc4, Morf4l2, Mospd3, Mov10, Mpc1,
Mpdz, Mpeg1, Mpg, Mphosph10, Mphosph6, Mphosph8, Mpi, Mplkip, Mpp3, Mppe1, Mprip, Mpst, Mpv17l2, Mrc1, Mri1, Mrm3, Mrnip, Mrpl14, Mrpl17, Mrpl18, Mrpl19, Mrpl2, Mrpl24, Mrpl34, Mrpl40,
Mrpl45, Mrpl47, Mrpl49, Mrpl51, Mrps14, Mrps15, Mrps17, Mrps18b, Mrps2, Mrps22, Mrps24, Mrps33, Mrps34, Mrps35, Mrps7, Mrto4, Ms4a2, Msantd2, Msantd4, Msh2, Msi2, Msmo1, Msn, Msra, Msrb1,
Msrb2, Msrb3, E2f2, Msx1, Mt2, Mta2, Mtap, Mtch1, Mtch2, Mtdh, Mtfmt, Mtfp1, Mtfr1, Mtfr1l, Mtg2, Mthfd1, Mthfr, Mthfsd, Mtmr10, Mtmr11, Mtmr12, Mtmr14, Mtmr4, Mtmr6, Mtmr7,
Mtmr9, Mtor, Mtpap, Mtpn, Mtrex, Mtrf1, Mtrr, Mtss1, Mttp, Mtus1, Muc13, Mus81, Mutyh, Mvd, Mvk, Mvp, Mx1, Mx2, Mxd1, Mxd4, Mxi1, Mxra8, Myadm, Mybbp1a, Mybl1,
Myc, Mycbp, Mycbp2, Mycl, Myct1, Myd88, Myh10, Myh7b, Dtnb, Myl12b, Myl4, Myl9, Mylip, Mylk, Mylk3, Myo16, Myo18a, Myo1b, Myo1d, Myo1g, Myo5b, Myo6, Myo7a, Myo7b, Myo9b,
Myof, Myorg, Mypn, Myrf, Myzap, Mzt1, Mzt2, N4bp1, N4bp2, N4bp2l1, N4bp2l2, Naa10, Naa12, Naa15, Naa20, Naa25, Naa30, Naa35, Naa60, Naaa, Nabp1, Nabp2, Naca, Nacc2, Nadk,
Nadk2, Naga, Nagk, Naglu, Nagpa, Nags, Naif1, NAIP3, Nampt, Nans, Nap1l1, Nap1l3, Nap1l5, Napg, Napsa, Narf, Nars1, Nat10, Nat2, Nat8, Nat8f4, NAT8F6, Nav2, Naxe, Nbn,
Ncald, Ncaph2, Ncbp1, Ncbp3, Ncdn, Nceh1, Nck1, Nck2, Nckap1, Ncln, Ncoa3, Ncoa5, Ncoa7, NCR3-PS, Nde1, Ndrg1, Ndrg2, Ndrg3, Ndst2, Ndufa2, Ndufaf4, Ndufb10, Ndufc1, Ndufv3, Necap1,
Nectin1, Nectin2, Nectin3, Nedd4l, Negr1, Neil1, Nek3, Nek4, Nek6, Nelfa, Net1, Neu2, Neurl3, Neurl4, Nf1, Nf2, Nfatc1, Nfatc3, Nfe2l1, Nfe2l2, Nfia, Nfib, Nfic, Nfil3, Nfix,
Nfkb1, Nfkb2, Nfkbib, Nfkbiz, Nfu1, Nfx1, Nfya, Nfyb, Cbfb, Ngdn, Ngrn, Nhej1, Nherf1, Nherf2, Nhlrc2, Nhlrc3, Nhsl3, Niban1, Niban2, Nicn1, Nid2, Nif3l1, Nifk, Ninj1, Nip7, Nipbl,
Nipsnap1, Nisch, Nit1, Nit2, Nkg7, Nkiras1, Nktr, Nle1, Nlrc5, Nlrx1, Nmb, Nmd3, Nme3, Nme7, Nmi, Nmnat1, Nmnat3, Nmral1, Nmrk1, Nmu, Nnmt, Nnt, Noa1, Nob1, Noc2l,
Noc3l, Noc4l, Noct, Nod1, Nol10, Nol11, Nol12, Nol6, Nol7, Nol8, Nol9, Nolc1, Nono, Nop14, Nop16, Nop2, Nop56, Nop58, Nop9, Nopchap1, Nos1ap, Nostrin, Nox4, Npat, Slc66a1,
Slc66a2, Npc2, Npdc1, Npepl1, Npl, Npr1, Nprl2, Nptn, Nqo2, Nr0b2, Nr1h3, Nr1i2, Nr1i3, Nr2c1, Nr2c2ap, Nr2f2, Nr2f6, Nr3c1, Nr4a1, Nr4a2, Nr4a3, Nr5a2, Nrarp, Nras, Nrbp1,
Nrbp2, Nrep, Nrf1, Nrg1, Nrip1, Nrip3, Nrp1, Nrros, Nrtn, Nsa2, Nsd1, Nsd3, Nsdhl, Nsfl1c, Nsmce2, Nsmce3, Nsrp1, Nsun2, Nsun4, Nsun5, Nt5c3a, Nt5c3b, Nt5dc1, Nt5dc2, Ntan1,
Ntmt1, Ntng1, Ntpcr, Nubp2, Nubpl, Nucb1, Nucb2, Nucleolin, Nudcd1, Nudcd3, Nudt12, Nudt13, Nudt14, Nudt15, Nudt16, Nudt16l1, Nudt18, Nudt2, Nudt22, Nudt3, Nudt4, Nudt6, Nudt9, Nuf2, Nufip1,
Numb, Nup107, Nup153, Nup155, Nup160, Nup205, Nup210, Nup35, Nup42, Nup43, Nup54, Nup58, Nup62, Nup85, Nup88, Nup98, Nupr1, Nupr2, Nusap1, Nvl, Nxf1, Nxn, Nxpe2, Nxt1, Nxt2,
Oard1, Oas1a, Oas1b, Oasl2, Oaz2, Obi1, Ocel1, Ociad2, Ocln, Ocrl, Odc1, Odf2, Odr4, Oga, Ogfr, Ogg1, Ogt, Olfml1, Olfml2b, Olfml3, Olr1, Olr59, Onecut2, Opa3, Oplah,
Optn, Orai3, Orc3, Orc4, Orc5, Orc6, Orm1, Omd, Ormdl2, Ormdl3, Os9, Osbp, Osbpl11, Osbpl1a, Osbpl2, Osbpl7, Osbpl9, Oscp1, Oser1, Osgep, Osgin1, Osgin2, Ostf1, Ostm1, Ostn, Otc,
Otub2, Otud1, Otud4, Otud7b, Otulinl, Oxct1, Oxld1, Oxsm, Oxsr1, P2rx7, P2ry12, P2ry14, P2ry2, P3h1, P3h2, P3h3, P4ha1, P4ha2, P4hb, Pa2g4, Pabpc1l2a, Pabpn1, Pacrgl, Pacsin2, Pacsin3,
Pafah1b2, Pafah1b3, Pagr1, Paip2, Paip2b, Pak1ip1, Pak2, Pak4, Pald1, Palld, Palm2akap2, Palmd, Pals2, Pamr1, Pank1, Pank3, Pank4, Panx1, Papolg, Papss1, Paqr7, Paqr9, Pard3, Pard6b, Parg,
Parl, Parm1, Parp12, Parp14, Parp16, Parp2, Parp9, Parva, Patz1, Pawr, Pax1, Pax8, Pax9, Paxbp1, Pbdc1, Pbx2, Pbx3, Pbxip1, Pcbd2, Pcbp1, Pcbp2, Pcbp3, Pcbp4, Pcca, Pccb,
Pcdh18, Pcdh20, Pced1b, Pcf11, Pcgf1, Pcgf2, Pcgf5, Pcgf6, Pcm1, Pcmtd1, Pcmtd2, Pcnx1, Pcnx3, Pcnx4, Pcp4, Pcp4l1, Pcsk5, Pcsk6, Pcsk7, Pcsk9, Pctp, Pcyox1, Pdcd11, Pdcd2, Pdcd2l,
Pdcd4, Pdcd7, Pdcl, Pdcl3, Pde12, Pde2a, Pde3b, Pde4b, Pde4d, Pde4dip, Pde6d, Pde8a, Pdf, Pdgfa, Pdgfra, Pdgfrb, Pdia3, Pdia4, Pdia6, Pdk1, Pdk2, Pdk4, Pdlim1, Pdlim2, Pdlim7,
Pdp1, Pdp2, Pdpn, Pdrg1, Pdxdc1, Pdxkl1, Pdxp, Pdzd11, Pdzd8, Pdzk1ip1, Pea15, Pear1, Pecam1, Peds1, Pef1, Peli1, Peli2, Pelo, Pemt, Pepd, Per2, Per3, Perp, Pes1, Pet100,
Pex10, Pex11a, Pex26, Pex5, Pf4, Pfdn2, Pfdn4, Pfkfb1, Pfkfb3, Pfkl, Pfkm, Pfkp, Pgam5, Pgap1, Pgap2, Pgap3, Pgcka1, Pggt1b, Pglyrp1, Pgm1, Pgm2l1, Pgp, Pgpep1, Pgrmc1, Pgrmc2,
Pgs1, Phactr1, Phaf1, Phax, Phb2, Phc2, Phc3, Pheta1, Phf12, Phf14, Phf19, Phf20, Phf21a, Phf23, Phf5a, Phf7, Phkb, Phlda1, Phlda2, Phlda3, Phldb2, Phldb3, Phtf1, Phtf2, Phyhd1,
Pi4k2a, Pias2, Pias3, Picalm, Pick1, Piezo1, Pigc, Pigk, Pigl, Pigm, Pigo, Pigp, Pigq, Pigr, Pigs, Pigu, Pik3ap1, Pik3c2g, Pik3r1, Pik3r2, Pik3r4, Pikfyve, Pilra, Pim1, Pink1,
Pinx1, Pip4k2a, Pip4k2b, Pip4p1, Pip4p2, Pip5k1a, Pip5k1c, Pira2, Pisd, Pitpnc1, Pitpnm1, Pitpnm2, Pja2, Pkdcc, Pkib, Pkig, Pkn1, Pkp3, Pkp4, Pla1a, Pla2g15, Pla2g2a, Pla2g4a, Pla2g5, Pla2r1,
Plaa, Plaat1, Plaat5, PLAC9A, Plaur, Plbd2, Plcb1, Plcb3, Plcb4, Plce1, Plcg1, Plcl1, Plcxd2, Pld1, Pld3, Pld4, Plec, Plek, Plekha1, Plekha6, Plekha8, Plekhb1, Plekhb2, Plekhf1, Plekhg3,
Plekhg5, Plekhm1, Plekhm2, Plet1, Plgrkt, Plin2, Plin3, Plk2, Pln, Plod1, Plod2, Plpp1, Plpp2, Plpp3, Plpp5, Plpp7, Plppr3, Plrg1, Pls3, Plscr1, Plscr2, Plscr3, Pltp, Plvap, Plxnb1,
Plxnb2, Plxnc1, Plxnd1, Pm20d2, Pmepa1, Pmm1, Pmm2, Pmp22, Pmpcb, Pms1, Pmvk, Pnck, Pnisr, Pnkd, Pnkp, Pnn, Pno1, Pnpla3, Pnpla6, Pnpo, Pnpt1, Pnrc1, Pnrc2, Poc5, Podxl,
Podxl2, Pogk, Poglut1, Poglut3, Pogz, Pola1, Polb, Pold2, Pold3, Polg, Polg2, Poll, Polm, Polr1a, Polr1b, Polr1c, Polr1d, Polr1e, Polr1f, Polr1g, Polr1h, Polr2d, Polr2f, Polr2g, Polr2m,
Polr3a, Polr3b, Polr3c, Polr3d, Polr3e, Polr3g, Polr3h, Polrmt, Pomgnt1, Pomk, Pomt1, Pon2, Pon3, Pop5, Pop7, Poteml2, Pou2f1, Ppan, Ppara, Ppargc1a, Ppargc1b, Ppcdc, Ppcs, Ppdpf, Ppfibp2,
Pphln1, Ppia, Ppib, Ppid, Ppie, Ppif, Ppig, Ppil1, Ppil3, Ppil4, Ppl, Ppm1b, Ppm1d, Ppm1g, Ppm1h, Ppm1l, Ppox, Ppp1r10, Ppp1r12a, Ppp1r13b, Ppp1r15a, Ppp1r15b, Ppp1r16a, Ppp1r2, Ppp1r21,
Ppp1r26, Ppp1r27, Ppp1r3b, Ppp1r42, Ppp1r8, Ppp2ca, Ppp2cb, Ppp2r1b, Ppp2r2a, Ppp2r2b, Ppp2r2d, Ppp2r3a, Ppp2r3b, Ppp2r5a, Ppp2r5c, Ppp2r5e, Ppp3ca, Ppp4r2, Ppp4r3b, Ppp6r1, Ppp6r2, Pprc1, Ppt1, Ppt2, Pptc7,
Ppwd1, Pqbp1, Pradc1, Praf2, Prc1, Prcd, Prdm1, Prdm4, Prdx4, Preb, Prelid1, Prelid2, Prelid3b, Prelp, Prepl, Prex1, Prickle2, Prickle3, Prim2, Prkaa1, Prkaa2, Prkab1, Prkaca, Prkag2, Prkar1a,
Prkcb, Prkce, Prkcel1, Prkch, Prkcsh, Prkcz, Prkd3, Prkdc, Prkra, Prkrip1, Prkx, Prlr, Prmt2ip, Prmt3, Prmt5, Prmt7, Prmt9, Proc, Procr, Prodh1, Prodh2, Prorsd1, Pros1, Proser1, Proser2,
Proser3, Prox1, Prpf3, Prpf38a, Prpf38b, Prpf39, Prpf4, Prpf40a, Prpf4b, Prps1, Prps2, Prr12, Prr3, Prr5, Prrc1, Prrc2a, Prss23, Prss32, PRSS43, Prune2, Prxl2a, Psd3, Psd4, Psen1, Psma2,
Psma6, Psmb10, Psmb2, Psmb8, Psmb9, Psmc2, Psmd10, Psmd5, Psmd6, PSME2B, Psmg2, Pspc1, Pstk, Ptbp1, Ptcd3, Ptdss1, Ptdss2, Pten, Tep1, Pter, Ptger2, Ptger3, Ptger4, Ptges, Ptgfr, Ptgfrn,
Ptgis, Ptgr1, Ptgr2, Ptgr3, Ptgs1, Ptgs2, Pth1r, Ptk2b, Ptn, Ptov1, Ptp4a2, Ptp4a3, Ptpa, Ptpdc1, Ptpn1, Ptpn18, Ptpn2, Ptpn21, Ptpn23, Ptpn3, Ptpn4, Ptpn6, Ptpra, Ptprb, Ptprc,
Ptprd, Ptprf, Ptprk, Ptprm, Ptprn, Ptprs, Ptprz1, Ptrh1, Ptrh2, Puf60, Pum1, Pum2, Purb, Purg, Pus1, Pus3, Pus7l, Pvr, Pwp2, Pwwp2a, Pwwp3a, Pwwp3b, Pxdc1, Pxdn, Pxk,
Pxmp2, Pxmp4, Pxn, Pxylp1, Pycard, Pycr3, Pygb, Pygl, Pyroxd2, Qars1, Qdpr, Qng1, Qpctl, Qprt, Qrsl1, Qsox2, Qtrt1, R3hcc1l, R3hdm2, Rab10, Rab11fip1, Rab11fip3, Rab11fip4, Rab11fip5, Rab12,
Rab13, Rab17, Rab1b, Rab20, Rab21, Rab22a, Rab23, Rab24, Rab29, Rab2a, Rab2b, Rab30, Rab31, Rab32, Rab33b, Rab34, Rab38, Rab3a, Rab3d, Rab3gap1, Rab3ip, Rab40b, Rab43, Rab4a, Rab4b,
Rab5a, Rab5b, Rab5if, Rab8b, Rabac1, Rabep1, Rabep2, Rabgap1, Rabgef1, Rabggtb, Rabl2, Rabl6, Rac1, Rad17, Rad18, Rad51b, Rae1, Rai14, Rala, Ralb, Ralbp1, Ralgapa1, Ralgds, Ralgps2, Ramp2,
Ranbp10, Ranbp17, Ranbp2, Ranbp6, Rangap1, Rangrf, Rap1b, Rapgef1, Rapgef4, Rapgef5, Raph1, Rara, Rarb, Rarg, Rarres1, Rars1, Rasa4, Rasal2, Rasd1, Rasgef1b, Rasgrp2, Rasip1, Rasl10a, Rassf1, Rassf3,
Rassf4, Rassf7, Rassf8, Rbak, Rbbp6, Rbbp9, Rbck1, Rbfa, Rbfox2, Rbl1, Rbl2, Rbm10, RBM12B1, Rbm14, Rbm15, Rbm17, Rbm18, Rbm19, Rbm26, Rbm27, Rbm28, Rbm33, Rbm34, Rbm39, Rbm43,
Rbm45, Rbm47, Rbm5, Rbm7, Rbm8a, Rbms1, Rbms2, Rbmxl1, Rbp1, Rbpj, Rbpms, Rbpms2, Rbsn, Rcbtb2, Rchy1, Rcl1, Rcn1, Rcn3, Rcor1, Rcor3, Rcsd1, Rdh10, Rdh11, Rdh14, Rdh5,
Rdh7, Rdx, Reck, Recql5, Reep3, Reep4, Reep5, Reep6, Reg3a, Reg3b, Reg3g, Rela, Relb, Relch, Rell1, Reln, Rem2, Repin1, Reps1, Reps2, Resf1, Rest, Retreg1, Retreg2, Retsat,
Rex1bd, Rexo2, Rfc2, Rfc4, Rfc5, Rfwd3, Rfx5, Rfx7, Rfxank, RGD1308143, RGD1559600, Rgl2, Rgp1, Rgs10, Rgs12, Rgs16, Rgs2, Rgs3, Rgs4, Rgs5, Rhbdd1, Rhbdd3, Rhbdf1, Rhbdf2, Rhd,
Rhob, Rhobtb1, Rhobtb3, Rhoc, Rhoh, Rhoj, Rhot1, Rhpn2, Ribc1, Ric8a, Rictor, Rida, Rif1, Rig1, Rilpl1, Rilpl2, Rimoc1, Rin3, Rint1, Riok2, Riok3, Riox1, Riox2, Ripk1, Ripk2,
Ripk3, Ripply1, Rita1, Rlf, Rmdn2, Rmp24, Rnase4, Rnaseh2a, Rnaseh2b, Rnaseh2c, Rnasek, Rnasel, RNASET2A, Rnd1, Rnd2, Rnd3, Rnf10, Rnf111, Rnf113a2, Rnf114, Rnf122, Rnf123, Rnf125, Rnf126, Rnf128,
Rnf13, Rnf138, Rnf139, Rnf14, Rnf141, Rnf144b, Rnf145, Rnf146, Rnf149, Rnf166, Rnf168, Rnf169, Rnf170, Rnf181, Rnf182, Rnf187, Rnf19a, Rnf20, Rnf213, Rnf215, Rnf217, Rnf25, Rnf26, Rnf34, Rnf39,
Rnf4, Rnf41, Rnf44, Rnf5, Rnf6, Rnh1, Rnmt, Rnpep, Rnpepl1, Rnps1, Rock2, Rora, Rpa1, Rpe, Rpf2, Rpia, Rpl12, Rpl18, Rpl18a, Rpl23, Rpl23a, Rpl27a, Rpl4, Rpl6, Rpl7l1,
Rp2, Rpp14, Rpp25, Rpp25l, Rpp30, Rpp40, Rprd1a, Rprd1b, Rprm, Rps23, RPS3A1, RPS4L, Rps5, Rps6ka1, Rps6ka3, Rps6ka4, Rps8, Rptor, Rpusd4, Rras2, Rreb1, Rrp1, Rrp12, Rrp15, Rrp1b,
Rrp7a, Rrp8, Rrp9, Rrs1, Rrs1-ps9, Rsad2, Rsbn1, Rsf1, Rsl24d1, Rsrc2, Rsrp1, RT1-Ba, RT1-M3-1, Rtcb, Rtel1, Rtn1, Rtn4, Rtn4rl2, Rtp3, Rtp4, Rubcn, Rufy3, Runx1, Runx3, Rusc2,
Rusf1, Ruvbl1, Ruvbl2, Rxra, Rxrg, Rybp, RYK-PS1, S100a10, S100a8, S100a9, S100pbp, S1pr1, S1pr2, S1pr3, Saal1, Sac3d1, Sack1d, Sack1h, Safb, Sall1, Samd9l2, Samsn1, Sanbr, Sap130, Sap30l,
Sar1b, Saraf, Sardh, Sarnp, Sars1, Sart1, Sart3, Sat2, Satb1, Sav1, Saysd1, Sbds, Sbf1, Sbk1, Sbno2, Sc5d, Scaf4, Scaf8, Scamp1, Scamp3, Scap, Scaper, Scarb1, Scarb2, Sccpdh,
Scfd1, Scly, Scn1b, Scnm1, Scpep1, SCPRO2, Scrib, Scrn2, Sdad1, Sdc1, Sdc2, Sdc3, Sdc4, Sdcbp, Sdcbp2, Sde2, Sdf2, Sdf2l1, Sdf4, Sdhaf2, Sdhaf3, Sdhd, Sdr42e1, Sds, Sdsl,
Sec11a, Sec14l2, Sec16a, Sec22a, Sec22b, Sec23b, Sec24b, Sec24c, Sec31a, Sec61a1, Sectm1b, Sel1l, Sel1l3, Selenbp1, Selenoi, Selenom, Selenon, Selenop, Selenos, Selenow, Sell, Selp, Sema3c, Sema3d, Sema4a,
Sema4g, Sema5a, Sema6a, Sema6b, Sema6d, Senp2, Senp7, Sephs1, Sepsecs, Serbp1, Serf1, Serf2, Serinc5, Serp1, Serpina3m, Serpina3n, Serpina4, Serpina5, Serpina6, Serpina7, Serpinb1a, Serpinb2, Serpinb6a, Serpinb9, Serpind1,
Serpine1, Serpinf1, Serpinh1, Sertad1, Sertad3, Sesn1, Sesn2, Sestd1, Setd4, Setd5, Setd7, Setx, Sez6, Sf1, Sf3a3, Sf3b1, Sf3b3, Sfmbt1, Sfpq, Sfr1, Sft2d2, Psap, Sfxn1, Sfxn5, Sgce,
Sgf29, Sgk3, Sgms1, Sgpl1, Sgsm2, Sh2b1, Sh2b2, Sh2b3, Sh2d4a, Sh3bgr, Sh3bgrl2, Sh3bgrl3, Sh3bp4, Sh3bp5, Sh3bp5l, Sh3gl1, Sh3glb1, Sh3glb2, Sh3pxd2b, Sh3tc1, Sh3yl1, Shank2, Shank3, Sharpin, Shb,
Shc1, Shcbp1, She, Shf, Shisa3, Shkbp1, Shld2, Shmt1, Shmt2, Shpk, Shprh, Shq1, Shroom2, Siae, Siah1, Siah2, Sigirr, Siglecf, Sik1, Sik2, Sik3, Sike1, Sil1, Simc1, Sin3a,
Sipa1, Sipa1l2, Siral2, Sirpa, Sirt2, Sirt3, Sirt4, Sirt7, Siva1, Ska3, Skap2, Skic2, Skida1, Skil, Slamf9, Slc10a1, Slc10a2, Slc10a3, Slc11a2, Slc12a4, Slc12a7, Slc13a2, Slc13a3, Slc13a5, Slc15a3,
Slc16a1, Slc16a12, Slc16a13, Slc16a6, Slc16a7, Slc17a2, Slc17a4, Slc17a5, Slc18a1, Slc18b1, Mtx1, Rfc1, Slc19a2, Slc1a1, Slc1a2, Slc1a3, Slc1a4, Slc1a5, Slc22a1, Slc22a17, Slc22a18, Slc22a23, Slc22a25, Slc22a3, Slc22a4, Slc22a5,
Slc22a7, Slc22a8, Slc23a2, Slc25a1, Slc25a11, Slc25a13, Slc25a14, Slc25a15, Slc25a16, Slc25a17, Slc25a20, Slc25a21, Slc25a23, Slc25a25, Slc25a29, Slc25a3, Slc25a33, Slc25a37, Slc25a39, Slc25a42, Slc25a45, Slc25a48, Slc26a1, Slc27a1, Slc27a2,
Slc27a5, Slc29a1, Slc29a3, Slc2a1, Slc2a5, Slc2a6, Slc2a9, Slc30a1, Slc30a10, Slc30a3, Slc30a5, Slc30a6, Slc30a9, Slc31a1, Slc31a2, Slc33a1, Slc33a2, Slc35a1, Slc35a3, Slc35b3, Slc35b4, Slc35c1, Slc35d2, Slc35e3, Slc37a1,
Slc37a4, Slc38a10, Slc38a2, Slc38a3, Slc38a6, Slc38a7, Slc38a9, Slc39a10, Slc39a11, Slc39a13, Slc39a14, Slc39a3, Slc39a4, Slc39a6, Slc39a7, Slc39a8, Slc3a1, Slc3a2, Slc40a1, Ca1, Slc41a1, Slc41a2, Slc41a3, Slc43a1, Slc43a2, Slc44a1,
Slc44a2, Slc44a4, Slc45a4, Slc46a1, Slc46a3, Slc48a1, Slc49a4, Slc4a1, Slc4a1ap, Slc4a2, Slc4a4, Slc4a7, Slc52a2, Slc5a3, Slc5a6, Slc60a2a, Slc66a3, Slc67a2, Slc68a1, Slc6a12, Slc6a13, Slc7a1, Slc7a11, Slc7a2, Slc7a6,
Slc7a6os, Slc7a7, Slc7a8, Slc8a1, Slc8b1, Slc9a6, Slc9a9, Slc9d1, Slco1a1, Slco1a4, Slco1a6, Slco1b2, Slco2a1, Slco2b1, Slco3a1, Slf2, Slfn2, Slfn3, Slfn5, Slfn9, Slk, Slmap, Sltm, Slu7, Slurp2,
Slx4, Slx4ip, Smad1, Smad2, Smad5, Smad6, Smad7, Smap2, Smarca2, Smarca4, Smarca5, Smarcal1, Smarcd2, Smc4, Smc5, Smc6, Smchd1, Smco4, Smg7, Smg8, Smim1, Smim15, Smim22, Smim24, Smim29,
Smim3, Smim30l1, Smim7, Smim8, Smn1, Smndc1, Smo, Smoc1, Smpd3, Smpdl3a, Smtn, Smurf2, Smyd2, Smyd4, Smyd5, Snapc2, Snapc3, Snapc4, Snapc5, Snapin, Snn, Snrk, Snrnp200, Snrnp25, Snrnp27,
Snrnp40, Snrnp48, Snrpa, Snrpa1, Snrpb, Snrpb2, Snrpd1, Snrpd3, Snrpf, Snupn, Snx10, Snx11, Snx14, Snx17, Snx18, Snx19, Snx21, Snx24, Snx25, Snx27, Snx33, Snx4, Snx6, Snx7, Snx8,
Soat1, Socs1, Socs2, Socs3, Socs5, Sod2, Sod3, Son, Sorbs1, Sorbs2, Sorbs3, Sord, Sorl1, Sort1, Sowahc, Sox11, Sox13, Sox17, Sox18, Sox4, Sox6, Sox7, Sp140, Sp6, Spa17,
Spag9, Sparc, Spart, Spata13, Spata2L, Spata6, Spata7, Spats2l, Spc24, Spdl1, Specc1, Specc1l, Spg21, Sphk1, Spice1, Spidr, Spink1, Spint2, Spire1, Spns1, Spns2, Spon2, Spop, Sppl2a, Sppl2b,
Spred3, Sprr1a, Sprtn, Spry1, Spry2, Spry4, Spryd3, Spryd4, Spsb1, Spsb3, Sptan1, Sptbn1, Sptbn2, Sptlc2, Sptssa, Sqstm1, Sra1, Srbd1, Srd5a3, Add1, Srebf2, Srek1, Srfbp1, Srgap2, Srgn,
Sri, Srp68, Srpk2, Srrd, Srsf1, Srsf10, Srsf11, Srsf2, Srsf4, Srsf5, Srsf6, Srsf9, Srxn1, Ss18, Ssb, Ssbp3, Ssh1, Ssh2, Ssh3, Ssna1, Ssr4, Ssu72, Ssx2ip, St3gal1, St3gal2,
St3gal3, St3gal4, St3gal5, St6gal1, St6galnac2, St6galnac3, St6galnac4, St6galnac6, St8sia3, Stab1, Stab2, Stac3, Stambp, Stambpl1, Stap1, Stap2, Stard10, Stard3, Stard3nl, Stard4, Stard5, Stard8, Stat1, Stat2, Stat3,
Stat6, Stau2, Stbd1, Steap1, Steap2, Steap3, Steap4, Steep1, Stfa2l2, Stim1, Stim2, Stimate, Sting1, Stk16, Stk17b, Stk24, Stk25, Stk38, Stk38l, Stk4, Stk40, Stn1, Stom, Stoml1, Ston2,
Stra6l, Strada, Stradb, Strbp, Strip1, Strn, Stt3a, Stt3b, Stx11, Stx18, Stx2, Stx6, Stxbp5, Stxbp6, Suclg2, Suco, Suds3, Sugp1, Sugp2, Sugt1, Sulf1, Sulf2, Sult1a1, Sult1b1, Sult1c2a,
Sult1c3, Dst, Sumf1, Sumf2, Suox, Supt20h, Surf6, Suv39h2, Svbp, Svip, Swsap1, Syf2, Sync, Syncrip, Syngr1, Synm, Synpo, Sypl2, Sys1, Szt2, Taar1, Tab1, Tab3, Tac1, Tacc2,
Tada2b, Taf1, Taf11l1, Taf12, Taf13, Taf15, Taf1b, Taf1c, Taf1d, Taf2, Taf4b, Taf6, Taf6l, Tafa2, Tafa4, Tagap, Tagln, Tagln2, Taldo1, Tamm41, Tango2, Taok3, Tap1, Tap2, Tapt1,
Tarbp2, Tardbp, Tars1, Tars2, Tars3, Tasor2, Tasp1, Tatdn3, Tax1bp3, Tbc1d1, Tbc1d10b, Tbc1d14, Tbc1d15, Tbc1d16, Tbc1d17, Tbc1d2, Tbc1d23, Tbc1d25, Tbc1d2b, Tbc1d31, Tbc1d4, Tbc1d8, Tbc1d8b, Tbc1d9, Tbc1d9b,
Tbcc, Tbcd, Tbcel, Tbl1x, Tbl1xr1, Tbl2, Tbl3, Tbp, Tbpl1, Tbrg4, Tc2n, Tcaim, Tcea3, Tceal1, Tceal8, Tceanc2, Tcerg1, Tcf12, Tcf19, Tcf20, Tcf21, Tcf7, Tcf7l1, Tcf7l2, Tchp,
Tcirg1, Tcn2, Tcp1, Tcp11l1, Tcp11l2, TCPM1, Tcta, Tdg, Tdp2, Tdrd3, Tdrp, Tead1, Tead2, Tead3, Tead4, Tec, Tecpr1, Tef, Tefm, Tek, Tekt1, Tent5a, Tent5c, Tepsin, Terf2,
Terf2ip, Tesk2, Tet2, Tet3, Tex10, Tex2, Tex264, Tfam, Tfb1m, Tfb2m, Tfdp2, Tfec, Tfip11, Tfpi, Tfpi2, Tfpt, Tfr2, Tfrc, Tgfa, Tgfb1, Tgfb3, Tgfbi, Tgfbrap1, Tgif1, Tgm1,
Tgm2, Tgoln2, Tgs1, Thada, Thap11, Thap3, Thap7, Thbd, Them4, Them7, Thg1l, Thnsl1, Thoc1, Thoc5, Thoc6, Thrb, Thtpa, Thumpd3, Tial1, Tiam1, TIC1, Ticam1, Tie1, Tifa, Tifab,
Timcc, Timeless, Timm10, Timm10b, Timm13, Timm17a, Timm21, Timm22, Timm8a1, Timm9, Timmdc1, Timp1, Timp2, Timp3, Tinagl1, Tiparp, Tiprl, Tirap, Tjp2, Tk1, Tkfc, Tlcd1, Tlcd3a, Tlcd4, Tle2,
Tle3, Tle4, Tle5, Tlk1, Tlk2, Tln1, Tlr2, Tlr4, Tlr8, Tm2d2, Tm2d3, Tm4sf4, Tm6sf1, Tm9sf1, Tm9sf2, Tm9sf3, Tma16, Tmbim6, Tmbim7, Tmcc2, Tmcc3, Tmco4, Tmed1, Tmed10, Tmed3,
Tmed4, Tmed9, Tmem106a, Tmem106b, Tmem106c, Tmem109, Tmem11, Tmem115, Tmem120a, Tmem123, Tmem126a, Tmem126b, Tmem127, Tmem134, Tmem135, Tmem140, Tmem141, Tmem143, Tmem144, Tmem147, Tmem14c, Tmem150a, Tmem150c, Tmem158, Tmem160,
Tmem164, TMEM167, Tmem17, Tmem171, Tmem176a, Tmem176b, Tmem177, Tmem178a, Tmem179b, TMEM181A, Tmem184b, Tmem185b, Tmem186, Tmem203, Tmem204, Tmem205, Tmem209, Tmem214, Tmem216, Tmem218, Tmem219, Tmem222, Tmem223, Tmem234, Tmem238,
Tmem245, Tmem248, Tmem250, Tmem252, Tmem263, Tmem268, Tmem33, Tmem37, Tmem38b, Tmem39a, Tmem41a, Tmem41b, Tmem43, Tmem47, Tmem50a, Tmem50b, Tmem51, Tmem59, Tmem62, Tmem63a, Tmem63b, Tmem64, Tmem67, Tmem68, Tmem69,
Tmem82, Tmem86a, Tmem87a, Tmem87b, Tmem88, Tmem9, Tmem97, Tmem98, Tmlhe, Tmod1, Tmpo, Tmprss2, Tmt1b, Tmtc1, Tmub1, Tmx3, Tnc, Tnfaip1, Tnfaip2, Tnfaip3, Tnfaip6, Tnfaip8l1, Tnfaip8l2, Tnfrsf11b, Tnfrsf12a,
Tnfrsf1a, Tnfrsf1b, Tnfrsf21, Tnfrsf26, Tnfrsf9, Tnfsf12, Tnfsf13, Tnip1, Tnip2, Tnn, Tnpo1, Tnpo2, Tnpo3, Tnrc18, Tnrc6a, Tnrc6b, Tnrc6c, Tns2, Tns3, Tob1, Tob2, Toe1, Togaram1, Tom1, Tom1l1,
Tom1l2, Tomm20, Tomm5, Tomm70, Top1, Top3b, Topbp1, Topors, Tor1a, Tor1aip2, Tor2a, Tor3a, Tor4a, Tox4, Tp53bp2, Tp53i11, Tp53i13, Tp53inp2, Tp53rka, Tp53rkb, Tpcn1, Tpd52, Tpm3, Tpm4, Tpmt,
Tpp1, Tpp2, Tppp, Tpra1, TPRGL, Tprn, Tpst1, Tra2a, Tra2b, Tradd, Traf1, Traf2, Traf3, Traf4, Traf6, Trafd1, Trak1, Tram1, Trappc1, Trappc11, Trappc12, Trappc13, Trappc14, Trappc4, Trappc6a,
Trappc9, Trdmt1, Trex1, Trhde, Trib1, Trib2, Trib3, Tril, Trim11, Trim14, Trim2, Trim23, Trim24, Trim26, Trim27, Trim28, TRIM30E-PS1, Trim33, TRIM34B, Trim35, Trim37, Trim39, Trim41, Trim45, Trim47,
Trim5, Trim59, Trim8, Trip4, Trip6, Trit1, Trmo, Trmt1, Trmt10a, Trmt10b, Trmt10c, Trmt112, Trmt2a, Trmt44, Trmt5, Trmt6, Trmt61a, Trmt9b, Trmu, Trpc1, Trpc2, Trpm7, Trpt1, Trrap, Trub1,
Trub2, Tsc1, Tsc22d1, Tsc22d2, Tsc22d3, Tsen15, Tsen2, Tsen54, Tshz2, Tsku, Tslig2, Tslp, Tspan12, Tspan3, Tspan33, Tspan6, Tspan7, Tspan8, Tspan9, Tspyl1, Tspyl4, Tsr1, Tssc4, Tst, Tstd1,
Tstd3, Tsx, Ttbk2, Ttc1, Ttc17, Ttc27, Ttc28, Ttc3, Ttc33, Ttc36, Ttc38, Ttc39b, Ttc4, Ttc5, Ttc7a, Ttc8, Ttc9, Ttc9c, Tti2, Ttpa, Ttpal, Ttyh3, Tuba4a, Tubb1, Tubb2a,
Tubb3, Tubb4b, Tubb5, Tubb6, Tubgcp3, Tubgcp4, Tubgcp6, Tulp3, Tusc2, Tut1, Tut7, Tvp23a, Twf1, Twnk, Twsg1, Txlng, Txn2, Txndc11, Txndc15, Txndc16, Txndc9, Txnl4b, Txnrd1, Txnrd3, Tyk2,
Tyro3, Tysnd1, Tyw1, Tyw3, U2af1, U2af1l4, U2surp, Uaca, Uap1l1, Uba2, Uba3, Uba6, Uba7, Ubac1, Ubac2, Ubap1, Ubash3a, Ubash3b, Ube2b, Ube2c, Ube2d1, Ube2f, Ube2g2, Ube2h, Ube2m,
Ube2n, Ube2q1, Ube2q2, Ube2s, Ube2v2, Ube3a, Ube3al1, Ube3c, Ube4a, Ube4b, Ubiad1, Ubl3, Ubl4a, Ubl5, Ubl7, Ublcp1, Ubn1, Ubp1, Ubqln2, Ubr2, Ubr3, Ubtd2, Ubtf, Ubxn8, Uchl3,
Uck1, Ucp2, Ufd1, Ufl1, Ufsp2, Ugcg, Ugdh, Uggt1, Ugp2, Ugt2a1, Ugt2b1, Ugt2b15, Ugt2b34, Ugt2b34l1, Uhrf2, Uimc1, Ulk1, Ulk2, Umps, Unc119, Unc119b, Unc93b1, Unk, Unkl, Upf2,
Upf3a, Upf3b, Upp1, Uqcc1, Uqcc4, Uqcc5, Urad, Urb1, Urgcp, Urm1, Uroc1, Urod, Usf1, Usf3, Usp1, Usp10, Usp12, Usp15, Usp18, Usp2, Usp21, Usp27x, Usp3, Usp30, Usp36,
Usp37, Usp42, Usp46, Usp9x, Uspl1, Utp11, Utp14a, Utp15, Utp18, Utp20, Utp23, Utp25, Utp3, Utp4, Utp6, Utrn, Vamp4, Vamp5, Vamp7, Vangl1, Vars2, Vasn, Vav2, Vcan, Vcf1,
Vcf2, Vegfb, Veph1, Vezf1, Vgf, Vhl, Vill, Vipas39, Vipr1, Virma, Vkorc1, Vldlr, Vma22, Vmac, Vmp1, Vnn1, Vps13b, Vps26a, Vps26b, Vps28, Vps33a, Vps36, Vps37a, Vps37b, Vps39,
Vps41, Vps45, Vps4b, Vps52, Vps9d1, Vrk1, Vsig10, Vwa1, Vwa8, Vwf, Wapl, Wars1, Wasf1, Washc2c, Washc3, Washc4, Washc5, Wasl, Wbp1l, Wbp4, Wdfy2, Wdfy3, Wdr11, Wdr12, Wdr13,
WDR20RT, Wdr24, Wdr25, Wdr26, Wdr3, Wdr33, Wdr43, Wdr45, Wdr46, Wdr48, Wdr53, Wdr5b, Wdr70, Wdr73, Wdr74, Wdr75, Wdr81, Wdr82, Wdr89, Wdr91, Wdtc1, Wee1, Wfdc1, Wfdc21, Wfdc3,
Whr1, Wipi1, Wls, Wnk1, Wnt4, Wrn, Wrnip1, Wsb1, Wsb2, Wt1, Wtap, Wwc1, Wwp1, Wwtr1, Xab2, Xcl1, Xiap, Xk, Xkr8, Xpa, Xpnpep2, Xpo1, Xpo4, Xpot, Xrcc1,
Xrcc6, Xrn1, Xrn2, Xxylt1, Xylb, Xylt2, Yars1, Yars2, Ybx3, Ydjc, Yeats4, Yes1, Yif1a, Yipf1, Yipf3, Yju2b, Ykt6, Ypel3, Ypel5, Yrdc, Ythdc1, Ythdf1, Ythdf2, Ythdf3, Ywhab,
Ywhag, Ywhah, Ywhaq-ps1, Ywhaz, Zbtb1, Zbtb10, Zbtb17, Zbtb18, Zbtb20, Zbtb21, Zbtb35, Zbtb38, Zbtb39, Zbtb4, Zbtb40, Zbtb42, Zbtb43, Zbtb44, Zbtb45, Zbtb48, Zbtb49, Zbtb5, Zbtb6, Zbtb7a, Zbtb7b,
Zbtb8a, Zbtb8os, Zc2hc1a, Zc3h12a, Zc3h14, Zc3h15, Zc3h18, Zc3h4, Zc3h6, Zc3h7a, Zc3h7b, Zc3h8, Zc3hc1, Zc4h2, Zcchc10, Zcchc24, Zcchc3, Zcchc7, Zcchc8, Zcchc9, Zdhhc1, Zdhhc13, Zdhhc16, Zdhhc23, Zdhhc4,
Zdhhc6, Zdhhc7, Zdhhc9, Zer1, Zfand1, Zfand2a, Zfand3, Zfand4, Zfand5, Zfas1, Zfhx4, ZFP114, Zfp142, Zfp143, Zfp148, Zfp157, Zfp180, Zfp189, Zfp202, Zfp207, Zfp213, Zfp217, Zfp219, Zfp236, Zfp260,
Zfp266, Zfp267, Zfp275, Zfp276, Zfp280c, Zfp280d, Zfp281, Zfp287, Zfp292, Zfp322a, Zfp329, Zfp330, Zfp335, Zfp341, Zfp347, Zfp35-ps1, Zfp354a, Zfp358, Zfp36l1, Zfp385a, Zfp386, Zfp395, Zfp407, Zfp420, Zfp422,
Zfp423, Zfp426, Zfp444, Zfp445, Zfp455l1, Zfp467, Zfp496, Zfp512, Zfp512b, Zfp518a, Zfp518b, Zfp523, Zfp524, Zfp532, Zfp568, Zfp574, Zfp592, Zfp593, Zfp597, Zfp609, Zfp61, Zfp612, Zfp619, Zfp622, Zfp639,
Zfp652, Zfp655, Zfp664, Zfp667, Zfp668, Zfp672, Zfp68, Zfp688, Zfp697, Zfp704, Zfp717, ZFP750, Zfp758, Zfp770, Zfp772, Zfp775, Zfp777, Zfp780b, Zfp787, Zfp799, Zfp800, Zfp846, Zfp865, Zfp869, Zfp870,
Zfp874b, Zfp90, Zfp94, Zfp950l1, Zfp958l1, Zfpl1, Zfpm1, Zfr, Zfta, Zftraf1, Zfx, Zfyve1, Zfyve16, Zfyve21, Zfyve26, Zfyve27, Zfyve9, Zgpat, Zhx1, Zhx2, Zkscan1, Zkscan5, Zmat1, Zmat3, Zmat5,
ZMIZ1OS1, Zmiz2, Zmpste24, Zmym1, Zmym2, Zmym4, Zmym5, Zmym6, Zmynd8, ZNF25, ZNF32, ZNF346, ZNF35, ZNF436, ZNF462, ZNF638, Znhit2, Znhit3, Znhit6, Znrd2, Znrf1, Znrf2, Znrf3, Zpr1, Zranb2,
Zscan12, Zscan21, Zscan26, Zscan5b, Zswim4, Zswim7, Zswim8, Zw10, Zwilch, Zxdb, Zxdc, Zyg11b, Zyx, Zzz3
